Organism: Homo sapiens
Source: Harmonizome dataset Tahoe Therapeutics Tahoe 100M Perturbation Atlas
Set type: drug perturbation
Association: gene-drug perturbation associations by differential expression of gene following drug perturbation
Measurement: gene expression by RNA-seq

Increased expression (100):
HSP90AB1, TRIO, HNRNPA2B1, TSC22D2, MED13L, SSBP2, HELZ, FOXJ3, KDM3A, ROBO1, EPS8, CD109, MARCHF6, MATR3, LIMCH1, NF1, RTN4, RBM39, HNRNPU, PCBP2, PNISR, NAMPT, AK1, PNPLA8, TXNRD1,
NCOR1, PTK2, DENND1A, SRSF11, AHNAK, RAB1A, HSPD1, HSP90AA1, SPATS2L, ZNF292, YTHDC1, ELF3, ANKRD17, ZFAND3, PITPNC1, PRELID2, NPM1, ERBIN, KMT2C, RBPJ, NPEPPS, MAML3, RLF, CTBP2, TCF12,
GLG1, GOLGA4, SBF2, RPS23, LUC7L3, ANXA2, PRRC2C, S100A10, ERO1A, MAGI2, DST, FAM13A, CLTC, MAP3K2, MYCBP2, RNF213, VCL, UBE2H, TTC3, SETD5, TPT1, AGAP1, FMNL2, MAP4K5, MKLN1,
RPLP1, NAP1L1, GMDS, NFAT5, PDE10A, FTL, ESYT2, FNDC3B, CHD9, ASH1L, PAN3, BIRC6, PARD3, ZMYM2, ATXN1, PICALM, MYO1E, EXT1, WSB1, MDGA2, SAMD4A, RPL31, ACTN4, ENO1, NALF1

Decreased expression (100):
FN1 ROBO2 GAPDH VIM GBE1 IGFBP5 HERC4 TMSB10 PDLIM5 PTGS2 PALM2AKAP2 ASPH GRAMD1B FRMD4A P4HA1 COPA RABGEF1 IGF2BP2 LRP1B LMO7 HMGA2 B2M ARID4B RPL37A HSPA5
RPL35A PABPC1 SEMA3A LRRFIP1 LSAMP AKAP12 RPS3 SLC38A1 MMAB INHBA KCNMA1 EZR MON2 CANX IMMP2L RASA3 NPAS2 IGF2 KDM5B ACTG1 SERPINE1 MAP4K4 ITGB1 ITPR1 PKM
MAP2K1 GCC2 CD55 RPL12 HNRNPC PRKCA MYOF ATP2B1 JMJD1C CDH13 TPM4 MMP1 RPS19 SLK P4HB SRPK2 RPL23 BPTF NDRG1 ASAP1 SLC38A2 PDE4D IGFBP3 SMYD3 ZBTB20
GPC6 GPBP1 SND1 NSMCE2 NKD1 WWP2 MACF1 RPS6 CDC42BPB USP34 ABL2 ERC2 OXR1 TBC1D8 RPL19 SEC31A DCBLD2 MED13 FLNB NAV2 LAMB3 SEPTIN9 TNS3 HSP90B1 ARID1B

Set: Thymopentin_NCI-H596
Thymopentin perturbation in NCI-H596 cell line (Tahoe Therapeutics)
